Organism: Homo sapiens
Source: Enrichr library Table Mining of CRISPR Studies
Set type: hits from tables of published CRISPR screens

Genes (16):
- CCL1 (C-C motif chemokine ligand 1)
- CCL7 (C-C motif chemokine ligand 7)
- EGR1 (early growth response 1)
- EGR2 (early growth response 2)
- EGR3 (early growth response 3)
- GPR183 (G protein-coupled receptor 183)
- IL13 (interleukin 13)
- IL3 (interleukin 3)
- IL31 (interleukin 31)
- IL4 (interleukin 4)
- IL9 (interleukin 9)
- NFKBID (NFKB inhibitor delta)
- NR4A3 (nuclear receptor subfamily 4 group A member 3)
- RABGEF1 (RAB guanine nucleotide exchange factor 1)
- TNF (tumor necrosis factor)
- ZSWIM4 (zinc finger SWIM-type containing 4)

Gene set: Syk rbl mincle expressing regulated, PMC5385489 (Table1)
Study: PMC5385489
